Gene list: LJP006 HME1 24H-dasatinib-0.12
Species: Homo sapiens
Database: Enrichr library LINCS L1000 Chem Pert
Set type: genes differentially expressed after treatment with a drug or compound
Resource: https://clue.io/

Up-regulated or higher (133):
FTH1 STAT1 BTG2 IFI44L IFNAR1 RARRES1 CCNA1 IFITM2 IFI6 ZNF91 C1R CFD HTRA1 HOPX CP RSAD2 BTG1 RASSF2 CREB1 ABCA1 PDCD4 GDF15 TSC22D3 IFNGR1 MAOA
LAMP2 SNAP25 MARCHF6 C3 VNN1 NR4A2 SQSTM1 CTSS DGLUCY S100A8 BTBD3 PTGIS IGBP1 HBB FXYD3 NOTCH1 AKR1C2 GPNMB IFITM1 GLUL NUPR1 PAX6 NFKBIA TP63 OXA1L
ALOX5 SLC37A4 KLF5 JAG2 C1QB CASP1 TPP1 PLEKHA5 ADO VAT1 RNASE1 EPHX1 TNFSF10 PTGDS TMEM123 FGFR3 SPINK1 GLRX SCAMP1 PLAGL1 SLC6A8 RGS2 MEF2C SH3BGRL CFH
WDTC1 MEIS2 ALDH1A1 MXI1 CREG1 ALDH3A2 KDM3A GRN OLFM4 HMOX1 DCN KRT20 PNMA2 GATA6 TKT CD163 NFASC SERPING1 ADD3 AKR1B10 CSF3R SCPEP1 GOLGA8A COLEC11 KCNJ2
CTSD NDRG1 ID3 SELENBP1 TRIM22 E2F2 CXADR MFAP3L AKR1C1 SLPI FBLN1 PRTN3 SOD2 RNF128 SRGN PLCB4 CXCL8 LGALS3BP ASS1 COL4A5 GOLGA8B CHI3L1 PDGFD PBX1 C1S
PSAP SLC25A14 GPM6A IGFBP2 AKR1C3 STMN2 S100P COL3A1

Down-regulated or lower (62):
- CCND1 (cyclin D1)
- MYO10 (myosin X)
- CRIM1 (cysteine rich transmembrane BMP regulator 1)
- ZNF185 (zinc finger protein 185 with LIM domain)
- TM4SF1 (transmembrane 4 L six family member 1)
- LPL (lipoprotein lipase)
- NPY1R (neuropeptide Y receptor Y1)
- THBS4 (thrombospondin 4)
- INHBA (inhibin subunit beta A)
- INSIG1 (insulin induced gene 1)
- PLK1 (polo like kinase 1)
- CCNB2 (cyclin B2)
- SUV39H1 (SUV39H1 histone lysine methyltransferase)
- NEDD4L (NEDD4 like E3 ubiquitin protein ligase)
- MMP1 (matrix metallopeptidase 1)
- SMAD3 (SMAD family member 3)
- CCL19 (C-C motif chemokine ligand 19)
- DUSP5 (dual specificity phosphatase 5)
- ANXA2P2 (annexin A2 pseudogene 2)
- GINS2 (GINS complex subunit 2)
- DCK (deoxycytidine kinase)
- SDC2 (syndecan 2)
- HMGCS1 (3-hydroxy-3-methylglutaryl-CoA synthase 1)
- DKK1 (dickkopf Wnt signaling pathway inhibitor 1)
- DLC1 (DLC1 Rho GTPase activating protein)
- UBE2S (ubiquitin conjugating enzyme E2 S)
- MGLL (monoglyceride lipase)
- CRCT1 (cysteine rich C-terminal 1)
- CDH1 (cadherin 1)
- SERPINB2 (serpin family B member 2)
- PRSS23 (serine protease 23)
- SMURF2 (SMAD specific E3 ubiquitin protein ligase 2)
- PTX3 (pentraxin 3)
- SELL (selectin L)
- ARHGAP29 (Rho GTPase activating protein 29)
- CNN3 (calponin 3)
- CDC42 (cell division cycle 42)
- CCN1 (cellular communication network factor 1)
- SPP1 (secreted phosphoprotein 1)
- CMC2 (C-X9-C motif containing 2)
- COL9A3 (collagen type IX alpha 3 chain)
- TNC (tenascin C)
- FERMT2 (FERM domain containing kindlin 2)
- ALDH1A3 (aldehyde dehydrogenase 1 family member A3)
- MRPL12 (mitochondrial ribosomal protein L12)
- SCGB2A2 (secretoglobin family 2A member 2)
- IL1B (interleukin 1 beta)
- FOSL1 (FOS like 1, AP-1 transcription factor subunit)
- TUBB2A (tubulin beta 2A class IIa)
- PDLIM2 (PDZ and LIM domain 2)
- G0S2 (G0/G1 switch 2)
- MYBL1 (MYB proto-oncogene like 1)
- RPA3 (replication protein A3)
- UPP1 (uridine phosphorylase 1)
- ZWINT (ZW10 interacting kinetochore protein)
- AXL (AXL receptor tyrosine kinase)
- PLAU (plasminogen activator, urokinase)
- GAL (galanin and GMAP prepropeptide)
- EMP1 (epithelial membrane protein 1)
- PDLIM4 (PDZ and LIM domain 4)
- TFF1 (trefoil factor 1)
- MALL (mal, T cell differentiation protein like)
